Organism: Homo sapiens
Source: Harmonizome dataset CMAP Signatures of Differentially Expressed Genes for Small Molecules
Set type: small molecule perturbation
Association: gene-small molecule associations by differential expression of gene following small molecule perturbation
Measurement: gene expression by microarray

Increased expression (99):
- ABCB4 (ATP binding cassette subfamily B member 4)
- ABI2 (abl interactor 2)
- AGO4 (argonaute RISC component 4)
- APOLD1 (apolipoprotein L domain containing 1)
- AQP3 (aquaporin 3 (Gill blood group))
- ARMCX4 (armadillo repeat containing X-linked 4)
- BAIAP3 (BAI1 associated protein 3)
- BHLHE40 (basic helix-loop-helix family member e40)
- BIRC7 (baculoviral IAP repeat containing 7)
- BRF1 (BRF1 general transcription factor IIIB subunit)
- CACNA2D2 (calcium voltage-gated channel auxiliary subunit alpha2delta 2)
- CDC42EP1 (CDC42 effector protein 1)
- CDH11 (cadherin 11)
- CDKL3 (cyclin dependent kinase like 3)
- CDKN2A (cyclin dependent kinase inhibitor 2A)
- CEBPD (CCAAT enhancer binding protein delta)
- CFAP69 (cilia and flagella associated protein 69)
- CLBA1 (clathrin binding box of aftiphilin containing 1)
- CNOT9 (CCR4-NOT transcription complex subunit 9)
- COA1 (cytochrome c oxidase assembly factor 1)
- CPA2 (carboxypeptidase A2)
- CXCR2 (C-X-C motif chemokine receptor 2)
- DCAF1 (DDB1 and CUL4 associated factor 1)
- DIAPH2-AS1 (DIAPH2 antisense RNA 1)
- DLC1 (DLC1 Rho GTPase activating protein)
- DNAJB9 (DnaJ heat shock protein family (Hsp40) member B9)
- DSPP (dentin sialophosphoprotein)
- EGR1 (early growth response 1)
- EGR3 (early growth response 3)
- EHD1 (EH domain containing 1)
- EIF2S2 (eukaryotic translation initiation factor 2 subunit beta)
- EMC3 (ER membrane protein complex subunit 3)
- ENO3 (enolase 3)
- EPN1 (epsin 1)
- FBXL8 (F-box and leucine rich repeat protein 8)
- FBXO31 (F-box protein 31)
- FKBP10 (FKBP prolyl isomerase 10)
- FKBP8 (FKBP prolyl isomerase 8)
- FLOT1 (flotillin 1)
- FPR1 (formyl peptide receptor 1)
- FRMD4A (FERM domain containing 4A)
- GABRA2 (gamma-aminobutyric acid type A receptor subunit alpha2)
- GHRHR (growth hormone releasing hormone receptor)
- GLP1R (glucagon like peptide 1 receptor)
- GPR137 (G protein-coupled receptor 137)
- GPR3 (G protein-coupled receptor 3)
- HSPG2 (heparan sulfate proteoglycan 2)
- IL17RA (interleukin 17 receptor A)
- ING2 (inhibitor of growth family member 2)
- INHBA (inhibin subunit beta A)
- KCNK10 (potassium two pore domain channel subfamily K member 10)
- LIF (LIF interleukin 6 family cytokine)
- LILRB3 (leukocyte immunoglobulin like receptor B3)
- LOC157562
- MAFF (MAF bZIP transcription factor F)
- MARS1 (methionyl-tRNA synthetase 1)
- MAT2A (methionine adenosyltransferase 2A)
- MID1 (midline 1)
- MSLN (mesothelin)
- MYH14 (myosin heavy chain 14)
- MYL4 (myosin light chain 4)
- NEAT1 (nuclear paraspeckle assembly transcript 1)
- NEURL1 (neuralized E3 ubiquitin protein ligase 1)
- NF1 (neurofibromin 1)
- NFATC1 (nuclear factor of activated T cells 1)
- NFKBIB (NFKB inhibitor beta)
- NNAT (neuronatin)
- NRG1 (neuregulin 1)
- OAS1 (2'-5'-oligoadenylate synthetase 1)
- PPP5C (protein phosphatase 5 catalytic subunit)
- PRB1 (proline rich protein BstNI subfamily 1)
- PRDX2 (peroxiredoxin 2)
- PRKACG (protein kinase cAMP-activated catalytic subunit gamma)
- PTPN21 (protein tyrosine phosphatase non-receptor type 21)
- RAB6A (RAB6A, member RAS oncogene family)
- RPL7 (ribosomal protein L7)
- S100A13 (S100 calcium binding protein A13)
- SEMA3B (semaphorin 3B)
- SERPINI1 (serpin family I member 1)
- SHOX2 (SHOX homeobox 2)
- SLC10A1 (solute carrier family 10 member 1)
- SLC12A4 (solute carrier family 12 member 4)
- SOX9 (SRY-box transcription factor 9)
- SYN2 (synapsin II)
- TFAP2A (transcription factor AP-2 alpha)
- THAP3 (THAP domain containing 3)
- TIAL1 (TIA1 cytotoxic granule associated RNA binding protein like 1)
- TIGD6 (tigger transposable element derived 6)
- TMT1A (thiol methyltransferase 1A)
- TONSL (tonsoku like, DNA repair protein)
- TTLL1 (TTL family tubulin polyglutamylase complex subunit L1)
- USP36 (ubiquitin specific peptidase 36)
- VIM (vimentin)
- VPS53 (VPS53 subunit of GARP complex)
- ZBTB33 (zinc finger and BTB domain containing 33)
- ZFP36L1 (ZFP36 like 1 zinc finger CCCH-type)
- ZNF606 (zinc finger protein 606)
- ZNF750 (zinc finger protein 750)
- ZNF862 (zinc finger protein 862)

Decreased expression (99):
- ABTB2 (ankyrin repeat and BTB domain containing 2)
- ADCY6 (adenylate cyclase 6)
- AOPEP (aminopeptidase O (putative))
- AP4M1 (adaptor related protein complex 4 subunit mu 1)
- ARHGEF10L (Rho guanine nucleotide exchange factor 10 like)
- ARMC7 (armadillo repeat containing 7)
- ARMCX5 (armadillo repeat containing X-linked 5)
- C17orf75 (chromosome 17 open reading frame 75)
- CABYR (calcium binding tyrosine phosphorylation regulated)
- CAPN15 (calpain 15)
- CCDC85C (coiled-coil domain containing 85C)
- CCP110 (centriolar coiled-coil protein 110)
- CD302 (CD302 molecule)
- CDK3 (cyclin dependent kinase 3)
- CDR2L (cerebellar degeneration related protein 2 like)
- CGA (glycoprotein hormones, alpha polypeptide)
- CHKB (choline kinase beta)
- CLASP1 (cytoplasmic linker associated protein 1)
- CNP (2',3'-cyclic nucleotide 3' phosphodiesterase)
- CORO2A (coronin 2A)
- CXADR (CXADR cell adhesion molecule)
- DDIT3 (DNA damage inducible transcript 3)
- DOCK1 (dedicator of cytokinesis 1)
- DTX4 (deltex E3 ubiquitin ligase 4)
- EFNA3 (ephrin A3)
- ELK4 (ETS transcription factor ELK4)
- EOGT (EGF domain specific O-linked N-acetylglucosamine transferase)
- EPHA4 (EPH receptor A4)
- FAAP24 (FA core complex associated protein 24)
- FAM117A (family with sequence similarity 117 member A)
- FMO4 (flavin containing dimethylaniline monoxygenase 4)
- GCHFR (GTP cyclohydrolase I feedback regulator)
- GNB1L (G protein subunit beta 1 like)
- GNE (glucosamine (UDP-N-acetyl)-2-epimerase/N-acetylmannosamine kinase)
- GPATCH2L (G-patch domain containing 2 like)
- GPRC5C (G protein-coupled receptor class C group 5 member C)
- GRAMD2B (GRAM domain containing 2B)
- GTF2IRD1 (GTF2I repeat domain containing 1)
- HOXC11 (homeobox C11)
- HSPA2 (heat shock protein family A (Hsp70) member 2)
- ID1 (inhibitor of DNA binding 1)
- ID3 (inhibitor of DNA binding 3)
- INAVA (innate immunity activator)
- INO80D (INO80 complex subunit D)
- IPPK (inositol-pentakisphosphate 2-kinase)
- KANSL1L (KAT8 regulatory NSL complex subunit 1 like)
- KAT2B (lysine acetyltransferase 2B)
- KCNN4 (potassium calcium-activated channel subfamily N member 4)
- KMT5A (lysine methyltransferase 5A)
- LCP1 (lymphocyte cytosolic protein 1)
- LIMA1 (LIM domain and actin binding 1)
- LRP5 (LDL receptor related protein 5)
- LRRC20 (leucine rich repeat containing 20)
- MBTD1 (mbt domain containing 1)
- MICALL2 (MICAL like 2)
- MKNK2 (MAPK interacting serine/threonine kinase 2)
- MTA2 (metastasis associated 1 family member 2)
- MVK (mevalonate kinase)
- MYO1E (myosin IE)
- MYO9A (myosin IXA)
- NME5 (NME/NM23 family member 5)
- PBX3 (PBX homeobox 3)
- PCF11 (PCF11 cleavage and polyadenylation factor subunit)
- PDZRN3 (PDZ domain containing ring finger 3)
- PIP5K1C (phosphatidylinositol-4-phosphate 5-kinase type 1 gamma)
- PLA2G10 (phospholipase A2 group X)
- PLA2G15 (phospholipase A2 group XV)
- PMP22 (peripheral myelin protein 22)
- PPP1R3C (protein phosphatase 1 regulatory subunit 3C)
- PPP4R3B (protein phosphatase 4 regulatory subunit 3B)
- ROM1 (retinal outer segment membrane protein 1)
- S100A4 (S100 calcium binding protein A4)
- SALL2 (spalt like transcription factor 2)
- SKA1 (spindle and kinetochore associated complex subunit 1)
- SLC2A6 (solute carrier family 2 member 6)
- SLC9A1 (solute carrier family 9 member A1)
- SMAGP (small cell adhesion glycoprotein)
- SSBP2 (single stranded DNA binding protein 2)
- ST3GAL5 (ST3 beta-galactoside alpha-2,3-sialyltransferase 5)
- STRN (striatin)
- THBS3 (thrombospondin 3)
- THRAP3 (thyroid hormone receptor associated protein 3)
- TLN1 (talin 1)
- TNFSF13 (TNF superfamily member 13)
- TPK1 (thiamin pyrophosphokinase 1)
- TPST1 (tyrosylprotein sulfotransferase 1)
- TRIM25 (tripartite motif containing 25)
- TUBGCP5 (tubulin gamma complex component 5)
- USB1 (U6 snRNA biogenesis phosphodiesterase 1)
- VPS33A (VPS33A core subunit of CORVET and HOPS complexes)
- WDR19 (WD repeat domain 19)
- WWC3 (WWC family member 3)
- XAB2 (XPA binding protein 2)
- ZIC1 (Zic family zinc finger 1)
- ZNF165 (zinc finger protein 165)
- ZNF212 (zinc finger protein 212)
- ZNF573 (zinc finger protein 573)
- ZNF586 (zinc finger protein 586)
- ZNF74 (zinc finger protein 74)

Gene list: luteolin-5004
